Set: BC-15-BY15_0.1uM
Species: Homo sapiens
Database: Harmonizome dataset NIBR DRUG-seq U2OS MoA Box Gene Expression Profiles
Description: Dose=0.1uM (Novartis)
Set type: drug perturbation
Association: gene-drug perturbation associations by differential expression of gene following drug perturbation
Measurement: gene expression by RNA-seq

Increased expression (8):
RPL35 TMEM258 FAU TZMP1 ROMO1 POLR2L PSMB3 LGALS1

Decreased expression (1):
NONO
